Organism: Homo sapiens
Source: Enrichr library LINCS L1000 Chem Pert
Set type: genes differentially expressed after treatment with a drug or compound
Resource: https://clue.io/

Up-regulated or higher (86):
AASS, ABCC6, ABCC8, ABR, AGRN, AKAP9, ANGPT2, ANKRD12, ANP32A, AP1S1, APEH, APMAP, APOE, ARHGAP26, ARHGEF3, ASAP2, ASRGL1, ATP1B1, AURKA, BNC2, C2CD5, CAPRIN1, CASKIN2, CASP10, CAT,
CBLL1, CCL25, CD81, CDC14B, CDH3, CDHR1, CEP85, CEP97, CLN3, CNOT4, COMT, CPA4, CPED1, CTRB2, CYP2W1, DDX18, DNAH9, DRD2, DTL, DYNC2LI1, ENPP1, EP300, ERLIN1, FTSJ1, GATA3,
GORASP2, GRID2, GTF2E2, GYS1, HDC, HNRNPA3, ICAM3, IL16, ISOC1, ITGA4, JMJD7, JUN, MAIP1, MBNL2, MFSD1, MNAT1, NPAS2, NPHS1, NPHS2, NPM1, NPR2, NPRL2, NRG1, P2RY14, PTK2B,
PTPRJ, PTPRO, QKI, SSBP2, TMEM109, TRIM13, UBE2C, VAPB, XPNPEP2, ZNF821, ZNF83

Down-regulated or lower (46):
ADRB2, AFF1, AHNAK, ALCAM, ALDH9A1, ALDOA, ANO10, ARHGAP19, ARHGAP22, ARHGEF16, ATXN2L, ATXN7L1, BAIAP2, BLVRB, BMP1, BNIP3, CD320, CDC42, CHMP6, CLEC1B, COMMD8, COPZ1, DKK3, DMAC2, DUSP7,
EED, EVA1B, EYA2, FMO2, GRM1, GRN, HOXA11, HTR5A, IFNGR1, IKBKB, IKBKE, LHX2, NTRK2, PGRMC1, SATB1, SEC61A2, SNTB2, TMEM106C, TMEM131L, WWC2, YRDC

Set: CPC006 WSUDLCL2 6H-mk-0591-80.0
